# Genes Down-Regulated In Striatal Cholinergic Interneurons Of HdhQ170 Vs HdhQ20 PMID32681824

Organism: Homo sapiens
Source: Enrichr library HDSigDB Human 2021
Set type: gene signatures collected for Huntington's disease research
Resource: https://www.hdinhd.org/

Genes (975):
CECR2, TENM4, RANBP2, ZBTB44, DACH1, SMG7, QKI, REV1, USF3, GUCY1A2, ZBTB18, KCNQ5, AFAP1, SLC25A52, HIPK3, CHRNA4, NIPBL, SBNO1, REEP3, HOMER1, PTPN4, FRMD6, PUM2, COCH, JADE1,
SYNE1, SMARCC1, PPP1R3D, YPEL2, CCSER2, USP2, TAOK1, ELF2, CELSR3, RNF111, ARPP19, MEG8, RGS4, BICRAL, LRBA, GRIN2B, HPCA, MAP3K2, MEF2A, ZSWIM5, GPR88, GAREM1, DOT1L, PCF11, GPRIN3,
PRR14L, ZNF609, TNS1, POU3F1, DENND1B, TUBB2A, CYLD, SLC38A2, JARID2, BMP2K, VEGFA, DIAPH1, BCL11A, STC1, HP1BP3, GOLGB1, ACTN2, SMC3, MEIS2, MAP3K3, KBTBD2, UTRN, NEDD4L, NFIA, GALNT7,
ZNF451, ZNF652, SOX6, FGD6, DISP1, FAM86B1, MDH1, RNF150, AFF1, PPP1R1B, ZHX3, MT-ND5, ARRDC3, EP300, ACAP2, NCOA1, TTYH3, CSNK1G1, CCNYL2, DNM2, RFX7, SCN4B, PIK3C2A, TDRP, CPEB4,
CREB1, TAF4, PLAGL2, FOXK2, NLGN1, ZKSCAN8, ZNF462, KCNA1, RC3H2, IQGAP2, ZNF532, BAHCC1, TPR, TENM3, RBM27, KCNIP3, PANK3, TBC1D30, SLC30A3, SORL1, UBN2, WWC1, RYR2, ATXN7, PPP1R7,
SLC25A51, AHCTF1, JMJD1C, TRIM25, KLHL42, SETD7, RYR3, RYK, PLCL2, KRT9, SETBP1, CDR1, SPECC1, PDPK2P, RAMP1, ID3, GRIA2, NOL8, PCGF3, PRKCB, PHC3, INF2, MLLT3, VCAN, MEX3B,
KSR2, KATNBL1, GRM5, VPS13B, ENAH, KDM3A, FOXK1, ZNF267, NR6A1, KDM3B, TSPOAP1, SLF2, SALL1, BCR, S100PBP, FRYL, UBR3, STARD13, CDH11, ATP8B2, HOOK1, PBX1, ARHGEF12, PLAG1, AKAP5,
KIAA1549L, SLC1A2, MACF1, LZTS3, HRK, DLGAP2, STK38, INHBA, NCOA6, PHF3, SH3PXD2A, TMOD1, PDE8B, ARID1B, LMO7, KLHL2, SLC16A2, MBNL1, NUP153, CRYM, DDX6, KDM7A, PLK2, LRP1B, SYNPO2,
JCAD, TRANK1, KCNH1, MLLT10, GRM4, POU3F4, CEP290, SEL1L, ARHGAP21, IBTK, VAMP3, AHNAK, UNC79, CREBRF, SEMA6D, RALGDS, PEG3, ENPP4, MAP3K1, ATF6, UNC13C, USP53, PLCB1, ADGRL3, ZC3H12B,
YBX3, CSPP1, ADAM17, RYR1, PSD3, NECAB1, ZBTB38, DUSP11, APC, KCNJ4, ANK3, SYT6, NFATC3, RARB, CSRNP3, CNOT6L, BDP1, PIGC, NAV1, XRN1, KY, NUP50, EPC1, CDK7, FAM53B,
ZNF148, TJP1, DIP2B, FNBP1L, FTH1, SOX8, ARID1A, ZNF236, TASOR2, ARID2, STARD5, UBQLN1, NPAS2, GSK3B, FUT9, DUSP18, SZRD1, CTTNBP2, AGO3, HIVEP3, NCOA2, RNF19A, SYNPO, SETD2, TRAF3,
EPHA7, BCL11B, PER3, FNIP2, KCNH7, YEATS2, ATP2B1, EGR2, WBP1L, CACNA2D1, KCNIP2, SLC24A4, ITPKA, CCNG2, CAMK4, PAG1, AKAP6, LRRC8B, SLITRK2, CELF1, PDZD2, MAST3, PKP4, ZBTB20, RIC1,
LUZP1, TP53INP1, RC3H1, NRAS, RIC8B, NCOR1, TTLL4, NR3C1, FERMT2, MPPED1, KMT2A, MXD1, WIPF3, MBD6, HTR2A, INKA2, ADAM22, LIMCH1, SP4, SVIL, RO60, SLC4A4, PEG10, ZNF836, SPRED1,
MTCL1, THSD7A, ADGRL2, OXSR1, YOD1, ZMYND11, NKTR, ZNF281, TRPS1, SPEN, EPHA4, DDN, RGS17, ANO3, CLIP1, EEF2KMT, NCOA3, SIPA1L1, HIVEP2, MLIP, PTPN1, KCNV1, DDIT4L, ANKRD63, LRRTM1,
SIK3, ACVR1C, MTMR10, PELI2, BCL9L, SYTL5, PER2, ZNF362, CX3CL1, ERBIN, KAT6A, MAPK1IP1L, ZMIZ1, ARID3B, ZBTB10, PLP1, TMEM44, ZC3HAV1L, DRD1, SCRT2, LPGAT1, FCHO2, PLK5, HIF3A, ADAMTS2,
SCN8A, SNCAIP, STRN, CHIC1, CEP85L, SMAD3, EGR3, CNKSR2, XKR6, FAM86B2, PHLDB2, NAV3, TNRC6B, PRKD1, SMG1, KTN1, UNC5C, SKIL, LRP6, MTF1, CBX5, ARC, KBTBD8, AFDN, CARHSP1,
SLK, ANKS1B, UBR4, TNRC6A, PUS10, NR4A2, FAM241A, IL1RAP, KDM6B, DCLK3, PPTC7, PDE4DIP, ZC3H13, DIAPH2, CRYBG3, TRIM9, RIN1, DDX3X, NHSL2, FAM76B, PTTG1IP, PRKCE, PIK3R1, ZNF704, ETNK1,
TNKS2, CTDSPL, RAPGEF2, C8orf44-SGK3, ANKRD12, DICER1, KMT2C, GABRB1, HIPK2, BRD10, TUBB2B, ZBTB37, IL33, ASXL2, FNIP1, PDPK1, CLOCK, ADAMTS3, CSMD3, KBTBD11, ZC3H12C, NPTX1, PHIP, ARG2, PLEC,
MBD5, G2E3, SPOP, CELF5, FOXO3, MFAP3, TBCEL, CACNG4, CACNB4, CDK19, DESI2, ADORA2A, SHANK3, ZEB2, RASAL2, THRB, SPATA13, FAM78A, USP31, ANKRD26, UBXN2B, LRRTM2, SPTBN1, PPARGC1A, CEP350,
LZTS1, GID4, FUS, PENK, ATF7IP, CHD9, PPP1R16B, SAMTOR, TTYH1, RPS6KA5, ZNF841, NRP1, ITGA6, EML5, KLF9, DNM3, GLG1, ANGEL2, KCNJ2, PUM1, TOGARAM1, NGEF, PABPC1, KDM6A, USP28,
SHISA7, RAB3D, NR4A3, PROX1, AP1G1, AUTS2, GPR6, HELZ, KDM5A, CHSY1, ROBO2, RAB3C, SRGAP2, UHMK1, PHF12, JPH1, MIER3, ELK4, ZDHHC21, ARHGAP32, PTBP3, PTPN7, ERC2, ANKHD1-EIF4EBP3, UBR5,
FEM1B, ATG7, VLDLR, KLF7, DDIT4, PKN2, HIP1, KCTD1, BTBD7, SBF2, ARK2C, FAM184A, ATF7, MED13L, AGO1, MYT1L, PDE8A, HECW2, CTTNBP2NL, KAT6B, NORAD, SPECC1L, ZNF516, MTMR12, DCP2,
ZBTB43, TRAK2, DNAJB14, EML4, FBXO32, SLC7A11, DCX, BAZ1A, SCMH1, MPRIP, PWWP2A, PHLDB1, NRIP1, PXDN, RCOR1, TRAF6, STK40, MEG3, PRR12, MTF2, POU2F2, TRERF1, SPATA2L, KLHL34, PIAS1,
PTPRD, ANKRD17, NFAT5, ATL3, NUFIP2, DAB1, YLPM1, TSHZ1, ZNF804A, PROSER1, SPTB, SESTD1, FAM135B, SETD1B, TET1, BSN, SHPRH, FNDC3B, TUT4, ZBTB34, AKAP9, SRGAP3, PRKY, UTY, ATP2B2,
TCF7, SPRY2, MNT, SPTBN2, HIC2, PCNX1, CDK8, ARID5B, ZSWIM6, ZNF292, RARG, ETV5, CCDC88A, MGA, ITCH, MALAT1, SUPT6H, LINGO3, RBPJ, RORA, MBP, EZH2, DOCK4, ZBTB41, REV3L,
CCNT2, TRIP11, ATXN1, RREB1, MDN1, PEAK1, BRWD3, PLEKHA5, NEFM, TTC39B, PIK3CA, CCNYL3, BCL2, SH3GLB1, ATXN1L, ZNF831, IL6ST, SERINC5, SCAI, MED13, HUWE1, FA2H, PDE7B, CEP295, TNIK,
SEC14L1, RFX2, LRRK2, ATL2, HTR1B, NRCAM, HLF, MYCBP2, NUP98, ZNF644, TRIB3, MAN1A1, TNRC6C, MAP6D1, RGS9, SLC22A23, MIDEAS, FOSL2, KIF27, SGK3, UCK2, PPP3CA, PKD1, PDS5B, MN1,
CSMD1, NSD1, SYT2, AFF4, AGO2, PDE10A, PRKX, ITPR1, PTCH1, SNTB2, RAVER2, NETO2, PIK3C2B, SLC6A1, BRAF, TLK1, ZCCHC14, TMEM178B, SIN3A, GATM, HES5, HOOK3, RASGEF1A, RNF144A, SOX1-OT,
CHD7, ELAPOR1, DNMT3A, TP53INP2, AEBP2, SLMAP, SKI, P4HA1, CNOT6, CMYA5, MAML1, EWSR1, RGS7BP, RNF169, TNRC18, SLC24A2, CHST15, PURA, SMAD5, TMOD2, BCOR, MKLN1, JADE2, NRXN3, ZBTB5,
EGR1, PRRC2C, CMTM6, MARF1, GABPB2, TAPT1, CADM2, RFX1, CCNT1, WASF2, PABPC3, SP1, CREBBP, DGKH, SH3RF2, LAMC1, RAPGEF1, HDAC4, TIAM2, PURB, PRPF40A, NTRK2, FLNB, CACNB2, ADCY5,
PTPN12, ANKRD11, SMUG1, TET2, LRRC7, BRD4, CRTC3, RMND5A, INO80D, GRIN2A, CCDC66, QSER1, MBNL2, MMP16, CAMKK2, ARL5B, KCNA4, KLF13, DMKN, KALRN, CCNJ, SOCS5, DENND11, DDX3Y, SOS1,
FOXO1, DENND4C, LYST, CELF2, CCNYL1, TENT2, CCND2, ZFP36, KANK1, TAB2, CHSY3, ZNRF3, ARID4B, CACNA1E, SPTAN1, ABL2, BAZ2B, ATAD2B, HIPK1, KIF26B, HIF1AN, SOCS7, GLI2, CRACDL, KLHL24,
N4BP1, ZNF106, SOCS6, LIN54, RICTOR, SORBS2, SEC24B, DNAL1, GSE1, ANKHD1, TFDP2, ABCC1, RHBDL3, MXI1, PRKAA2, CHD1, OSBPL8, FAM184B, DMD, LATS1, PCLO, PLEKHA6, FILIP1, NIN, ROR1,
MICAL3, GPM6B, HIPK4, SMARCA2, ELOVL2, TULP4, PRPF8, SLC25A37, FOXP2, CCDC88C, TGDS, GCNT4, ZNF180, RHOBTB2, WNT7A, MAPK6, TOB1, CNR1, RGS8, ZFP36L2, ZSCAN22, LIN28B, ITSN2, CA2, SCUBE3,
FOXN2, ADAM12, KMT2D, SORCS1, SRGAP1, DGKI, CTDSP2, SDCCAG8, PIGM, MARCHF6, TACC1, RTN4RL1, CDKL5, CHD2, PARD3, ASH1L, FOXP1, PAPOLA, ANK2, USP42, YTHDF3, SECISBP2L, DOCK3, MCF2L, GAS7,
SYNCRIP, NFIC, CDK13, ZNF280B, KMT2E, GXYLT1, NAV2, KCNJ10, CEP162, POU2F1, UBXN7, GPR63, CHTOP, MAT2A, ZFHX4, TBC1D14, SORBS1, GARRE1, DUSP14, ULK2, SLC71A1, KLF3, TMEM245, IGSF9B, B3GALT1,
KCNB1, TEF, ZFHX3, MIB1, CHRM1, ONECUT2, ATRN, UPF2, ZNF638, ZDHHC17, FBRS, GPD1, DNAAF19, STRBP, GPR146, GRM3, STOX2, BRI3BP, MPHOSPH9, PPP4R3A, SACS, ANKRD28, NCOR2, BAIAP2, CAMSAP1,
CLASP1, FAT3, NR4A1, KIAA0232, RFX3, MAPRE1, RAI1, TCF4, CAMKV, HEY1, KMT5B, XPR1, SPIRE1, ANKRD33B, ENTPD1, FRMD4B, MRTFB, PPARGC1B, TANC2, DCLK1, PLEKHM3, ARPP21, ZBTB7A, SKP2, TMEM121B,
TNR, OPA1, DYRK2, RSF1, TCF12, TEAD1, GLI3, LNPEP, CLSPN, FLRT2, EXPH5, RASGRP1, LCOR, TSNAX, TRIO, TET3, BACH2, KHDC4, DCP1A, SESN3, OTUD4, ZFHX2, DLG1, PPP1R9A, ERF

Study: PMID:32681824
